Organism: Homo sapiens
Source: Enrichr library Disease Perturbations from GEO
Set type: genes differentially expressed in disease samples or models against controls
Resource: http://www.ncbi.nlm.nih.gov/geo/

Up-regulated or higher (270):
ABCA7, ABCC2, ABCC5, ABCD3, ABCG2, ABHD10, ACAT2, ACP6, ADAMTS3, AGL, AGO4, ALCAM, AMPH, AMY2B, ANAPC15, ANKRD27, ANP32A-IT1, ARG1, ARG2, ARL6IP1, ASB1, ASCC2, ASXL2, ATP8B1, ATP8B4,
BBOF1, BCL11B, BDH2, BEX1, BRD3, BTAF1, C8ORF60, C9orf78, CAMK2G, CASP8AP2, CCDC69, CCPG1, CD177, CD24, CD8B, CDR2, CEACAM21, CEBPA, CEBPE, CES1, CGRRF1, CHI3L2, CHPT1, CLC, CLIC2,
CLIC3, CLK4, CLTCL1, CMAS, CNPPD1, COL17A1, COL18A1, COL9A2, COQ8A, CREB5, CROCCP2, CST7, CTSC, CTSG, CTSK, CUTC, CYBRD1, DAPK2, DCUN1D1, DCUN1D2, DDI2, DEFA3, DENND1B, DHFR, DKFZP586I1420,
DPEP3, ECHDC2, ECSIT, ELANE, FAM111A, FAM117A, FAM8A1, FAR2, FBXO9, FCHO1, FEM1C, FKBP9, FLT3, FNBP4, FOXO4, GCLC, GCLM, GIMAP6, GMPR, GNMT, GOLGA8H, GOLPH3L, GRB10, GSR, GYPA,
GYPE, GYS1, HAUS2, HCG26, HEXIM1, HLA-DRB4, HOPX, ID2B, IFFO1, IFI27, IGFBP2, ISCA1, ITGB1BP1, ITIH4, KBTBD11, KEL, KIAA0930, KIF13A, KLHDC2, KLRD1, KLRF1, LCK, LILRA3, LOC100510692, LTB4R2,
LUC7L3, MACIR, MAL, MAOA, MAP2K3, MATK, MBOAT2, MFN1, MGAT4A, MGST2, MICA, MICB, MINPP1, MIR22HG, MOSPD1, MOSPD3, MPO, MREG, MS4A3, MSMO1, MTARC1, MUS81, MUSTN1, MYBL1, MZT2A,
NAIP, NDE1, NEDD4L, NME8, NPIPB5, NQO2, NTAN1, NUCB2, NUP58, OAS3, OASL, OLAH, OPLAH, PA2G4, PAM, PANK4, PAQR6, PARP12, PCMTD2, PECR, PGLYRP1, PIGB, PINK1, PLCL1, PLEKHF1,
PLEKHJ1, PMM1, PNKP, PNP, POLI, PPIP5K2, PRKAA1, PRKCQ, PRR5, PRSS23, PSPC1, PSTPIP2, PTBP2, PTPN4, PTTG1, PYGM, RAB8B, RASSF1, RBM3, RCOR3, REXO2, RIGI, RMND5A, RNASE2, RNASE3,
RNF14, RNF31, ROGDI, RPH3A, RSAD2, RSBN1, RUFY2, RUNDC3A, SAP30L, SDR39U1, SGSH, SLC16A5, SLC1A5, SLC25A37, SLC25A40, SLC26A6, SLC35A1, SLC38A1, SLC38A2, SLC67A2, SLFN12, SMG5, SNHG17, SNRNP35, SPSB3,
SS18L1, SSBP3, ST3GAL1, STBD1, STK11, STK39, STX10, SYCP2, TAF1D, TARP, TATDN2, TBC1D4, TBX21, TFRC, TMCC2, TMEM158, TMEM160, TOR1A, TOR1B, TRAF5, TRGC2, TRIM13, TRIM52, TRIM58, TRIOBP,
TSPAN2, TSPOAP1, TSSC4, TSTD2, TTC13, TUBGCP3, TUSC2, UBP1, UPB1, USP16, VILL, VRK1, ZAP70, ZBED5, ZFC3H1, ZNF281, ZNF282, ZNF354A, ZNF83, ZNG1F

Down-regulated or lower (330):
ABLIM3, ACVR1, ADA, ADCY3, AGO2, ALDH1A1, ALG8, ALOX12, AP2B1, APH1A, APOBEC3G, APOO, APP, AREG, ARHGEF40, ARMCX3, ARMCX6, ASAP2, ATP1A1, ATP1B3, ATP2B1, BLM, BLNK, BLOC1S5, BPI,
BTG2, BTNL8, C1QA, C1QB, C9orf40, CA2, CAMK1, CASP5, CCDC88C, CCDC92, CCL3, CCNG2, CCR1, CCRL2, CD163, CD180, CD320, CD4, CD74, CD86, CDC42EP2, CDK4, CDKN1A, CDKN1C, CETP,
CFD, CHI3L1, CHORDC1, CHST11, CHST7, CLDND1, CLEC1B, CLEC5A, CLPTM1, CLU, COG5, CPD, CPVL, CREM, CRISP3, CRNKL1, CSF1R, CST3, CTSL, CX3CR1, CXCL1, CXCL10, CYFIP1, CYTIP, DCP1A,
DDX21, DERA, DNAJB9, DNMBP, DOCK4, DPP3, DSTN, DUSP3, DUSP5, DUSP6, EBI3, EHD3, EIF1AY, EIF2S3, EPB41L3, EPB41L4B, ETS2, F13A1, FABP5, FAM131A, FAM30A, FCGR2B, FCGR3A, FCHSD2, FFAR3,
FGL2, FKBP11, FLVCR2, FOS, FPR2, FSTL1, FTH1, FYN, G0S2, GABBR1, GAS2L1, GINS1, GNA15, GNAZ, GORASP2, GPR171, GSTM3, GZMA, GZMB, H1-10, H1-2, H2AC11, H2AC7, H2AC8, H2BC21,
H2BC4, H2BC5, H3C10, H4C11, H4C12, H4C8, HCAR3, HERC2P9, HGF, HLA-DMA, HLA-DQB1, HLA-DRA, HMOX1, HS2ST1, HSPA5, HSPB1, HSPD1, HSPH1, HYOU1, ICAM2, IER5, IGHA2, IGHG2, IGHG3, IGHG4,
IGHV3-48, IGKV1OR2-108, IGKV3D-15, IGKV4-1, IGL, IGLJ3, IGLV1-40, IGLV2-11, IL10RA, IL1B, IL1RAP, IL2RB, IL3RA, ITM2C, JOSD1, KATNBL1, KCNJ15, KCNN4, KIFAP3, KLF10, KLF11, KLF4, KLRB1, LAP3, LILRB1,
LIPA, LMNB1, LOC100133583, LRRC59, LTF, MAFB, MAFF, MAP3K7CL, MARCKSL1, MARCO, MEST, MLIP, MMD, MMP8, MPHOSPH6, MRPL11, MT1HL1, MT2A, MTERF3, MTMR11, MXD1, MYBL2, MYL9, MYO10, MYOD1,
MYOF, MZB1, NANS, NCKAP1L, NDC1, NDRG1, NEAT1, NINJ1, NOD2, NOMO2, NRGN, NSMAF, NT5DC2, NUCB1, ODC1, OLFM4, P2RY14, P4HA1, PAPSS1, PARVB, PCOLCE2, PDCL3P4, PDE4B, PDIA4, PDIA5,
PDIA6, PGRMC1, PI3, PID1, PIGK, PIGP, PILRA, PLAAT4, PLAUR, PLIN2, PLXNC1, PNOC, POGK, POLB, PPA1, PPCDC, PPIF, PPP1R11, PRF1, PRKDC, PTGS1, PTGS2, PTPRO, PVALB, QDPR,
RAB20, RAB38, RAB5C, RFTN1, RHOB, RHOC, RHOH, RNF146, RNF19B, RNF24, RRAS, RUBCNL, SDF2L1, SEC31A, SELENBP1, SELP, SERPINF1, SERPING1, SFT2D2, SGK1, SGMS1, SH2B2, SIDT2, SIPA1L1, SLAMF7,
SLAMF8, SLC12A7, SLC1A3, SLC67A1, SLC7A7, SLCO4A1, SLPI, SMCO4, SNAP23, SOAT1, SP140, SRBD1, SRM, SRPRB, ST8SIA4, STAT4, STYXL1, TCN1, TCN2, TFF3, TGFB1I1, TGFBI, THBD, TIMP1, TLR4,
TM2D3, TM9SF4, TMCO6, TMEM140, TMEM147, TMEM176A, TMEM176B, TMEM260, TNFAIP3, TNFRSF17, TNFRSF1B, TNFSF4, TNNT1, TOM1, TREM1, TREML2, TRIB1, TRIP13, TSC22D1, TSC22D3, UTS2, WARS1, XBP1, XIST, ZC3H4,
ZMIZ1, ZNF200, ZNF593, ZNF706, ZWINT

Gene set: Acute Lung Injury C0242488 human GSE10474 sample 168
Study: GSE10474
